Organism: Homo sapiens
Source: Harmonizome dataset NIBR DRUG-seq U2OS MoA Box Gene Expression Profiles
Set type: drug perturbation
Association: gene-drug perturbation associations by differential expression of gene following drug perturbation
Measurement: gene expression by RNA-seq

Increased expression (21):
NDUFS4, RPS27, RPL35, LGALS1, ROMO1, RPL36AL, RPL37, TOMM5, APRT, RPL12, RPL34, RPS29, TMA7, NME1, UQCR10, ELOB, FAU, KCNJ3, BLVRB, HEBP1, ATP5IF1

Decreased expression (15):
HDAC5, COL1A1, SMIM29, SERPINE1, DHRS2, CMTM3, ITGB5, SERPINH1, APOBEC3B, NFKBIA, DHX57, PHF5A, PMEPA1, RAB43, HLA-C

Gene set: CC-09-YG11_1uM
Dose=1uM, BPKDi, Protein Kinase D (PKD) Inhibitors targeting PRKD1, PRKD3, PRKD2 (Novartis, 46901383)
Link: https://pubchem.ncbi.nlm.nih.gov/compound/46901383
